Gene set: Tolmetin_KATO III
Species: Homo sapiens
Database: Harmonizome dataset Tahoe Therapeutics Tahoe 100M Perturbation Atlas
Description: Tolmetin perturbation in KATO III cell line (Tahoe Therapeutics)
Set type: drug perturbation
Association: gene-drug perturbation associations by differential expression of gene following drug perturbation
Measurement: gene expression by RNA-seq

Increased expression (100):
- FGFR2 (fibroblast growth factor receptor 2)
- MYH9 (myosin heavy chain 9)
- HSPA5 (heat shock protein family A (Hsp70) member 5)
- HYOU1 (hypoxia up-regulated 1)
- KLHL29 (kelch like family member 29)
- PPP1R15A (protein phosphatase 1 regulatory subunit 15A)
- GFPT1 (glutamine--fructose-6-phosphate transaminase 1)
- FNDC3B (fibronectin type III domain containing 3B)
- KDM3A (lysine demethylase 3A)
- ATXN1 (ataxin 1)
- AGAP1 (ArfGAP with GTPase domain, ankyrin repeat and PH domain 1)
- EIF1 (eukaryotic translation initiation factor 1)
- CADPS2 (calcium dependent secretion activator 2)
- ANKRD11 (ankyrin repeat domain 11)
- GOLGA4 (golgin A4)
- DSPP (dentin sialophosphoprotein)
- NFE2L1 (NFE2 like bZIP transcription factor 1)
- MBNL2 (muscleblind like splicing regulator 2)
- ARHGAP32 (Rho GTPase activating protein 32)
- GOLGB1 (golgin B1)
- TES (testin LIM domain protein)
- PLEC (plectin)
- ZFAND3 (zinc finger AN1-type containing 3)
- HERPUD1 (homocysteine inducible ER protein with ubiquitin like domain 1)
- TAF15 (TATA-box binding protein associated factor 15)
- GRB10 (growth factor receptor bound protein 10)
- AREG (amphiregulin)
- CDK13 (cyclin dependent kinase 13)
- SRRM2 (serine/arginine repetitive matrix 2)
- ZCCHC7 (zinc finger CCHC-type containing 7)
- LMO7 (LIM domain 7)
- PPP6R3 (protein phosphatase 6 regulatory subunit 3)
- HSP90AB1 (heat shock protein 90 alpha family class B member 1)
- ERRFI1 (ERBB receptor feedback inhibitor 1)
- RBM39 (RNA binding motif protein 39)
- SETD5 (SET domain containing 5)
- RUNX1 (RUNX family transcription factor 1)
- CCNY (cyclin Y)
- COG5 (component of oligomeric golgi complex 5)
- SIK3 (SIK family kinase 3)
- EXT1 (exostosin glycosyltransferase 1)
- SEL1L (SEL1L adaptor subunit of SYVN1 ubiquitin ligase)
- SRPRA (SRP receptor subunit alpha)
- FNIP1 (folliculin interacting protein 1)
- WSB1 (WD repeat and SOCS box containing 1)
- CANX (calnexin)
- MYO5B (myosin VB)
- LAMB3 (laminin subunit beta 3)
- HUWE1 (HECT, UBA and WWE domain containing E3 ubiquitin protein ligase 1)
- HKDC1 (hexokinase domain containing 1)
- KDM6A (lysine demethylase 6A)
- MAML2 (mastermind like transcriptional coactivator 2)
- PMM2 (phosphomannomutase 2)
- HSPA9 (heat shock protein family A (Hsp70) member 9)
- IARS1 (isoleucyl-tRNA synthetase 1)
- FRMD5 (FERM domain containing 5)
- TMSB4X (thymosin beta 4 X-linked)
- RABGEF1 (RAB guanine nucleotide exchange factor 1)
- SLCO1B3-SLCO1B7 (SLCO1B3-SLCO1B7 readthrough)
- ERP44 (endoplasmic reticulum protein 44)
- OSBPL10 (oxysterol binding protein like 10)
- GOLGA3 (golgin A3)
- PIP5K1B (phosphatidylinositol-4-phosphate 5-kinase type 1 beta)
- TTC3 (tetratricopeptide repeat domain 3)
- AHNAK (AHNAK nucleoprotein)
- RPL4 (ribosomal protein L4)
- PDIA6 (protein disulfide isomerase family A member 6)
- TANC1 (tetratricopeptide repeat, ankyrin repeat and coiled-coil containing 1)
- OGT (O-linked N-acetylglucosamine (GlcNAc) transferase)
- CTNNA1 (catenin alpha 1)
- HSP90B1 (heat shock protein 90 beta family member 1)
- PTMA (prothymosin alpha)
- XPOT (exportin for tRNA)
- TAF1D (TATA-box binding protein associated factor, RNA polymerase I subunit D)
- DNAJC3 (DnaJ heat shock protein family (Hsp40) member C3)
- PDIA4 (protein disulfide isomerase family A member 4)
- SEC61A1 (SEC61 translocon subunit alpha 1)
- ZSWIM6 (zinc finger SWIM-type containing 6)
- RPS2 (ribosomal protein S2)
- LRRFIP1 (LRR binding FLII interacting protein 1)
- NPM1 (nucleophosmin 1)
- PACSIN2 (protein kinase C and casein kinase substrate in neurons 2)
- ARHGAP29 (Rho GTPase activating protein 29)
- WARS1 (tryptophanyl-tRNA synthetase 1)
- NUMA1 (nuclear mitotic apparatus protein 1)
- UBR5 (ubiquitin protein ligase E3 component n-recognin 5)
- PTPRN2 (protein tyrosine phosphatase receptor type N2)
- KIF16B (kinesin family member 16B)
- HNRNPA1 (heterogeneous nuclear ribonucleoprotein A1)
- ANKRD10 (ankyrin repeat domain 10)
- TPT1 (tumor protein, translationally-controlled 1)
- EPRS1 (glutamyl-prolyl-tRNA synthetase 1)
- RPL3 (ribosomal protein L3)
- CSNK1A1 (casein kinase 1 alpha 1)
- TAS2R14 (taste 2 receptor member 14)
- PREPL (prolyl endopeptidase like)
- APP (amyloid beta precursor protein)
- RPL37A (ribosomal protein L37a)
- ZFC3H1 (zinc finger C3H1-type containing)
- COG6 (component of oligomeric golgi complex 6)

Decreased expression (100):
GAPDH CEACAM5 HSP90AA1 GPRC5A TMSB10 B2M TOP2A S100A10 ANXA2 CLDN4 PPDPF POTEF S100A6 IFI27 ARL6IP1 TMC5 FTL KRT19 CEACAM6 GSTP1 EMP1 SERPINB1 GPX2 CLDN7 SCD
MUC1 LYZ AGR3 EPCAM LOC112694756 HLA-A EZR LOC102724023 ACTN4 TUBB4B CEMIP UGCG INSIG1 SPINT2 TMEM123 ITGA2 HSD17B12 LIMA1 MKI67 COXFA4 TMBIM6 PERP TUBA1B ST14 NUCKS1
ANLN S100A9 H3-3B ITGB4 CBX3 IFITM3 S100A11 CST3 TMEM45B MACC1 HMGCS1 RPLP1 PFN1 TM4SF1 S100P CD46 RPL28 PTBP3 NHERF1 DEK ID1 LY6E RPS19 BSG ATP8B1
RPL35A CALM1 MDK RPL19 GNB2 CHCHD2 ADAM9 LIPH SKAP2 FDFT1 CYB5R3 ELF3 LGALS3BP PDIA3 MUC3B JUP YWHAB IFITM1 CDCP1 KLK10 ACSL3 RNF213 LMNA DDX60 ECT2
